BD-22-KS33_0.1uM
Homo sapiens, Harmonizome dataset NIBR DRUG-seq U2OS MoA Box Gene Expression Profiles

Dose=0.1uM, Aptazapine, ADRA2A antagonist targeting ADRA2A (Novartis, 51355)

Link: https://pubchem.ncbi.nlm.nih.gov/compound/51355
Set type: drug perturbation
Association: gene-drug perturbation associations by differential expression of gene following drug perturbation
Measurement: gene expression by RNA-seq

Increased expression (34):
CSNK2B, TIMM50, PHPT1, APRT, NDUFA11, CORO1C, SSR4, LSM7, CALU, NAXE, LGALS1, PFN1, OLFML3, RPLP2, NME1, RPS15, NDUFS7, FAU, COX8A, POLR2L, RPL35, COX5B, SSNA1, MICOS13, RPL18,
NDUFA13, APEH, A1BG, NDUFB10, ACYP2, PSMB3, PAFAH1B3, GADD45GIP1, PLEC

Decreased expression (34):
- FOXD1 (forkhead box D1)
- EIF3I (eukaryotic translation initiation factor 3 subunit I)
- SNX12 (sorting nexin 12)
- STEAP3 (STEAP3 metalloreductase)
- SKA2 (spindle and kinetochore associated complex subunit 2)
- KCNH8 (potassium voltage-gated channel subfamily H member 8)
- TMEM177 (transmembrane protein 177)
- WWP2 (WW domain containing E3 ubiquitin protein ligase 2)
- PIF1 (PIF1 5'-to-3' DNA helicase)
- HNRNPAB (heterogeneous nuclear ribonucleoprotein A/B)
- DHRS2 (dehydrogenase/reductase 2)
- ELAVL1 (ELAV like RNA binding protein 1)
- SLC7A1 (solute carrier family 7 member 1)
- PPP2R2C (protein phosphatase 2 regulatory subunit Bgamma)
- PCIF1 (phosphorylated CTD interacting factor 1)
- UGP2 (UDP-glucose pyrophosphorylase 2)
- SRPX (sushi repeat containing protein X-linked)
- SS18 (SS18 subunit of BAF chromatin remodeling complex)
- ACTG1 (actin gamma 1)
- ATP8B2 (ATPase phospholipid transporting 8B2)
- PHC1 (polyhomeotic homolog 1)
- COPS7A (COP9 signalosome subunit 7A)
- MCM3 (minichromosome maintenance complex component 3)
- GLI4 (GLI family zinc finger 4)
- CSE1L (chromosome segregation 1 like)
- EIF1 (eukaryotic translation initiation factor 1)
- HAUS4 (HAUS augmin like complex subunit 4)
- ZFP64 (ZFP64 zinc finger protein)
- ACO2 (aconitase 2)
- ZNF487 (zinc finger protein 487)
- NR2C2AP (nuclear receptor 2C2 associated protein)
- CROT (carnitine O-octanoyltransferase)
- CDC42BPB (CDC42 binding protein kinase beta)
- RNF20 (ring finger protein 20)
